Infant Young Endothelial Rna-Sequencing GSE86600 1
Mus musculus, Enrichr library RNAseq Automatic GEO Signatures Mouse

Study: GSE86600
Set type: genes differentially expressed between conditions of a GEO RNA-seq study

Up-regulated or higher (248):
A930018M24Rik, Abca1, Acbd5, Adam12, Adam19, Adam23, Adamdec1, Adap2, Adcy8, Add2, Agtr1a, Ajuba, Ankrd45, Apoe, Aqp4, Arhgap20, Armh4, Arrdc3, Arvcf, Arxes2, Aspn, Auts2, Axl, Begain, Bicc1,
Bmp3, Cacna1c, Cacna2d1, Ccdc80, Ccl7, Cd109, Cdh2, Cdh4, Cdo1, Chst2, Cilp, Cldn13, Col10a1, Col1a1, Col1a2, Col3a1, Col4a1, Col4a2, Col4a5, Col6a1, Colec10, Coxfa4l2, Cp, Cpa1, Cpz,
Crabp1, Cry2, Cspg4, Cxcr4, Cyfip2, Cyp2e1, Dact1, Ddit4l, Ddx3y, Dgkb, Dmd, Dnmt3a, Dpt, Dpy19l1, Dse, Dtx4, Duxbl1, Ecm2, Ednra, Efhc2, Ehd3, Eif2s3y, Emid1, Enox1, Ermap,
Ern2, Evl, F2r, Fam107b, Fam162b, Fam81a, Fat1, Fmod, Fos, Fosb, Fscn1, Gap43, Gfra1, Gja1, Gm4017, GM9747, Gmpr, Gnai1, Gpc3, Gprc6a, Gpx8, Grem2, Gucy1a1, Gucy1b1, Hapln1,
Hba-a1, Hba-a2, Hbb-bs, Hbb-bt, Heph, Heyl, Hhip, Higd1b, Hmgb3, Hmgn2, Hsd11b1, Igfbp5, Il1rap, Il1rl2, Inhba, Irs1, Itga4, Itm2a, Itprid1, Jarid2, Kcnk3, Kctd12b, Kdm5d, Klhl23, Krt15,
Krt222, Lamc1, Lmod1, Lpar4, Ltf, Mamdc2, Maml3, Map1b, Mboat2, Mecom, Mest, Mfap3l, Mfap4, Mfap5, Mgat5, Micall2, Mmd, Mmp14, Mpzl1, Msln, Mtss2, Muc16, Narf, Ndrg2, Nectin2,
Nid1, Nid2, Nkain4, Nmbr, Nmnat2, Notch3, Npnt, Nr1d2, Nr1h3, Nrep, Nrxn1, Ntf3, Nupr1, Ogn, Or51e1, Osbpl6, Pabpc4l, Pcdh18, Pcdhb20, Pdcd4, Pdgfrb, Pdk4, Peg3, Per2, Per3,
Phlda1, Pi15, Pla2g7, Plac9, Plb1, Plekhf1, Postn, Ppic, Ppp2r2b, Prdm1, Prdm8, Prelp, Prkg1, Prom1, Prrg3, Ptgfr, Ptpn4, Ptprd, Pygl, Rad51ap1, Rag1, Rap2a, Rasl11a, Rasl12, Reck,
Reep1, Rftn2, Rgcc, Rnd3, Rnf122, Runx1t1, Scn3b, Scn7a, Sec16b, Sema5a, Serpinf1, Serping1, Sgcg, Slc12a2, Slc22a3, Slc43a1, Sox4, Sparc, Spred1, St6galnac5, Syk, Synpo2, Tafa1, Tef, Tent5a,
Tet1, Tex14, Thbs1, Tlcd5, Tmem178, Tmem254, Tmem255a, Tmem265, Tnfrsf21, Tpm1, Trp53inp2, Trpc4, Trpc6, Tuba1c, Usp13, Usp53, Ust, Uty, Vill, Vldlr, Vstm4, Zfp46, Zfp711

Down-regulated or lower (250):
Slc6a2, Npr3, Tmem106a, Gstm2, 6430548M08Rik, Itga6, H2-T24, Slfn2, Phf11a, Gstp1, Cyp1a1, Tspan8, Trpv4, H2-Q6, Vegfc, Kdsr, Plscr2, Haus5, Dpp7, Mlkl, Csf1, Dnase1l1, Tut1, Vcam1, Ifi27,
Ca14, Nr3c2, H2-K2, Myrip, Ntn1, Casp1, Fancb, Sp140, Kank4, Edn1, H2-T22, Iigp1, Grn, Arl4d, Thrsp, Il6st, Fgfr3, Sft2d2, Pltp, Myo1d, Ch25h, Gbp4, Specc1, Smad7, Gbp8,
Prss23, Tgtp2, Flvcr2, Slc12a7, Gm8752, Eml6, Adra2b, Glp1r, Igtp, Npr1, Grtp1, Vwf, Upp1, Tm6sf1, Tmem109, Ackr3, Itga1, Cd9, Gata3, Msmo1, Sema6b, Lilrb4a, Oasl1, Ptgs1, Plau,
Sqor, Sncg, Hid1, Lysmd2, G6pc3, Gbp6, Ndrg1, Plekhb2, Enpp5, Pkig, Fbxl12, Ifit1, Gbp7, Phactr1, Ifit3, Tlcd3b, Mrps28, Rasgrf2, Tmem205, Fbxo39, H2-Ab1, Amigo2, Ccrl2, Ifitm10, Antkmt,
Il18bp, Phf11b, Sun1, Tgtp1, Rhpn2, Slc2a4rg-ps, Phc2, Rnf144b, Gm12185, Stt3b, Ebp, Plekho1, Tmem44, Pla2g4a, Psmb10, Abcb1a, Dusp8, Gvin1, Pdlim1, Htr2b, Il15ra, Marveld1, Aldh2, Adgre5, Ifi47,
Nqo1, Exoc6, Apol9b, H2-Q7, Sema3g, Flnb, Hoga1, A4galt, H2-DMb1, Cbx7, Syt7, Pkn3, Gbp9, Apol10b, Ackr4, Tapbpl, Casp12, Fxyd5, Tmem63a, Lrrc32, Tinagl1, Hyal2, Psmb9, H2-Q4, Slc3a2,
Insl3, Ass1, Iigp1c, Ciita, Pcp4l1, Xpnpep2, Adcy4, Bmp6, Lpcat3, Cpsf1, Ifitm3, Ifit3b, Cadps2, Neurl3, Ms4a8a, Daglb, Syne2, Gbp10, Gbp2, H2-K1, Tspan7, Gm5970, P4ha2, Pim3, Cyp2d22,
Yif1b, Tm2d3, F830016B08Rik, Helz2, Sigmar1, Pir, Banp, Nlrc5, Irgm2, Oas2, Oas1a, Bst1, Cebpd, Selp, Dhcr24, Arsa, Agtrap, Vegfa, Calhm2, Abcf3, Uba7, Tap1, Cyb5r1, Ackr5, Sp110,
Gvin2, Psmb8, Tspo, Entpd1, H2-M3, Tgm2, Ptpru, Emg1, Nxpe3, Parp10, Nkd2, Naip2, Hfe, Tmem208, Mcub, Sh3tc2, BC067074, Isg15, Nptx1, H2-Q5, Dll1, Retsat, Znfx1, Acacb, Atp1a1,
Mrrf, Fgl2, Tmem97, Lbp, Nsg1, Parp11, Clcc1, Samd12, Clec4g, H2-Q10, Ifitm2, Aldoa, 9930111J21Rik1, Ifi206, Mlec, Dtd1, Ip6k3, Tmem252, Ces2g, Lrg1, Batf2, Nipal2, Ezh1, Dhx58, Dnm3
